Organism: Homo sapiens
Source: Harmonizome dataset CM4AI KOLF21J CRISPRi Gene Perturbation Atlas
Set type: gene perturbation
Association: gene-gene perturbation associations by differential expression of gene A following perturbation of gene B
Measurement: gene expression by RNA-seq

Increased expression (336):
CASKIN1, DCST2, RAG2, SLC47A2, ASTL, STYK1, CDH12, HSD3B7, P2RY6, FAM186A, ABCA8, SPATA45, CACNG2, SLC28A1, CNTFR, PMP22, BTK, HAL, IMPDH2, ANXA10, ARSF, STRIT1, SRD5A2, CLCN1, BAIAP3,
KCNK2, LTC4S, SERPINF2, ELFN2, PROKR2, AKR7L, SLC6A2, CELF3, MS4A4E, NPAP1, SLC16A11, GPR52, LYPD6B, PDE6C, INHBC, SIX2, SLC26A4, RXFP1, SERPINA12, IGFL4, N4BP1, ABCC9, SPAM1, CISD2, CCDC116,
TMEM176B, CAMP, ADH1A, NPIPA8, TNFSF13, TCAF2, HAS1, ADAMTSL5, ABCG5, RPL23A, BHLHE40, FAM120AOS, ERMARD, CD68, OC90, COL15A1, NPIPA7, EML6, XCL1, EPPIN, LYST, CAPNS2, HES4, SSTR1, CNTNAP4,
RASA4B, RRAD, MRPL53, OR10A2, KCNJ9, KCNJ4, COL16A1, OLIG1, SIGLEC5, NPIPA5, FAM153A, LOC124906892, GBP6, AANAT, GPR33, PNLIPRP1, MYH6, MGAT4D, CARF, KRT86, STX1A, PDF, APOBEC3A, GTF2I, CYP51A1,
UGT2B4, ERVW-1, RIPOR2, H2AC6, EXOC1L, C8orf90, LOC124906010, SMIM31, LY6L, CFAP299, STPG3, MAJIN, CFAP91, VXN, TAFA3, CABCOCO1, ACOD1, CNMD, MAGI3, TRPA1, HAPLN2, CACNA1S, OR2AT4, MSX1, GAST,
IL31RA, CLIP4, TRIM63, C4orf17, IFIT2, PEX5, FOXD1, IZUMO1, DDX46, TLR2, SLC9A2, KLRF1, UBE2QL1, MS4A3, MS4A5, SOAT2, ABCB11, COX8C, TAS1R1, ABHD15, BLNK, MTMR11, MRPL34, ZFP3, FAM186B,
CREB3L3, RNPEPL1, MMP20, PRSS50, MAB21L3, CGB7, C22orf42, DRD3, BAHCC1, APBB1IP, RASGRP3, MUC15, OR2F1, KCNN4, ISL1, IL1A, CHI3L2, NRIP1, CREG2, CLMB, TMED6, TCF21, HSPB2, ZNF474, PMP2,
STBD1, NGB, RAD21L1, TNR, ADGRA1, AP3M1, FAM222A, DXO, RPP40, KLHL41, GRIN3A, ZCCHC12, PRTN3, DAW1, DND1, LHX8, C1orf105, EFCAB12, MSMP, SERPINB4, BHMT, PCDHAC1, GPRC6A, SLC17A6, ZNF837,
GOLGA8J, SDS, PLA2G12B, SCNN1B, PDZRN4, PLA1A, FBXO32, MOB3C, ZC3H11D, MESP2, SEZ6L, CFAP61, CRYBA1, TG, EPHA5, AMN, NT5DC4, SMIM17, DMRTB1, CD177, ADAM20, OR14A16, KIF19, RGS4, LKAAEAR1,
ABRA, VTCN1, POTEI, IGFN1, SLITRK1, ZNF648, ASAH2, SHISA3, TEX38, PTPN7, BIN2, CD8A, FOXG1, EIF3D, ANPEP, SGMS2, DZIP1, PAQR6, LOC105378220, OVCH1, CYP27B1, VCX, ATOH1, CARD6, SUN3,
CLEC2B, FAM9C, NTSR2, CYP2C19, SP100, NUTM2B, SLC22A7, NUF2, LEP, NR4A2, LTB4R2, RTN4, CSTF2T, GFAP, OPRK1, LCP1, IMP3, TXK, CHD5, FAM111B, KLHL17, EXT1, UCP2, BEX3, ASB8,
BTN3A1, ABCC8, NXT2, ARHGEF9, ALKBH1, HELLS, PHKA1, IL13RA1, MPP1, ME3, GPX3, RPL24, RPL17, ABRAXAS1, KCTD17, TPO, ISG20L2, ZXDC, TRABD2B, CCDC97, ASCC2, CRMP1, SACS, BTBD3, MTHFD1,
LRP8, HSPA14, PCYT2, GGCX, FANCD2OS, NT5C, HLCS, MAPKAPK2, PALM2AKAP2, ZNF714, VEPH1, TRIM8, SLC22A5, LARGE1, ATP6V1G1, DFFA, ZNF200, SCHIP1, SLC37A1, PLPP7, ADAMTS14, TUG1, MRPS23, SGSM2, CCHCR1,
IL1RAPL1, IFNAR1, ZNF668, HNRNPH1, SERPINB1, DIS3, TIGD7, CSNK1E, POMZP3, DDAH2, GREB1L

Decreased expression (160):
USH1C, ZNF487, HOMER3, WDR55, FLYWCH1, GALC, AGBL2, ZNF664-RFLNA, H2BC18, HTR1A, DOCK10, VLDLR, CABP1, SLC16A6, KCNK10, ALG11, DNAH5, ZNF823, C1QL1, KBTBD12, SORD, MORC3, SLC25A43, MAPRE1, PLA2G12A,
PMFBP1, HP1BP3, PDXK, USF1, MAP10, SYT7, MARCHF7, AP5M1, PPP3CC, KIAA1614, NPIPB4, DPPA5, ZNF426, ACIN1, C1orf198, CTSA, CCDC30, SAMD13, CNKSR1, RESF1, PDLIM1, COPB2, MCAT, ZCCHC2, CCNT2,
PEMT, SLC52A2, CBX5, AKIP1, FRY, TRDN, PDCD7, ENTPD3, TMC2, NOXA1, TRIM34, OPRM1, SPEF2, IQCN, SULT1A3, TERB1, ORAI1, MYCT1, SDR42E2, FBLN5, ITGB3, LECT2, LIF, MIXL1, SLITRK3,
RNASE4, FPGT, POTEJ, TGM2, UPK3A, SAP25, TLCD2, FAM162B, BCAS1, SCIN, BCL6B, TESK2, DES, MPZL2, PKD1L2, GALNT11, FBXL4, TMEFF1, RNF146, PPIL1, UQCC2, POLE, BUB1B, RPRD1A, FHIP2B,
DHDH, DDIT4L, THOC2, SCAF8, RAB28, ZNF732, TEX2, MAP1B, TRPM3, RIMKLA, TOMM6, HYCC1, BDH2, NAE1, MYL6B, ATG10, TROAP, PNMA2, GTF2F2, LOC102723564, GPR107, HYI, KRTDAP, SPOCK2, CHRNA4,
CIDEB, ACTL6B, SLC23A2, PRDM15, GABARAPL2, DMRTA1, CA8, BMS1, SLC33A1, FADS3, HEATR6, MLF1, ALDH5A1, HEATR5B, GUCY1A2, USP7, MYLK4, LIPT2, NINL, MTCL3, GDAP1, TKT, PAQR7, TRMU, MRPL54,
PDE5A, MRPL12, TMEM150A, DOT1L, NRXN1, DENND6A, CDK5RAP3, ZNF354B, LAMTOR1, WDR54

Gene list: C12orf43
chromosome 12 open reading frame 43.  (NCBI Entrez Gene Database, 64897)
